Gene list: BC-00-YH62_0.01uM
Species: Homo sapiens
Database: Harmonizome dataset NIBR DRUG-seq U2OS MoA Box Gene Expression Profiles
Description: Dose=0.01uM, Nocodazole, Tubulin polymerization inhibitors;Tubulin modulator;Antimitotic Drugs;Tubulin polymerization inhibitor targeting TUBA4A, TUBB2A, TUBA1A, TUBA1B, TUBB3, TUBB4A, TUBB4B, TUBB1, TUBB6, TUBA1C, TUBA3E, TUBA3D, TUBB8, TUBB2B, TUBA3C, TUBG1, TUBG2, TUBD1, TUBA8 (Novartis, 4122)
Link: https://pubchem.ncbi.nlm.nih.gov/compound/4122
Set type: drug perturbation
Association: gene-drug perturbation associations by differential expression of gene following drug perturbation
Measurement: gene expression by RNA-seq

Increased expression (5):
VAPA, PGP, RPS9, DMD, SF3B6

Decreased expression (2):
STK17A, UBOX5
